Organism: Mus musculus
Source: Enrichr library RNAseq Automatic GEO Signatures Mouse
Set type: genes differentially expressed between conditions of a GEO RNA-seq study

Up-regulated or higher (250):
2610042L04Rik, 2610528J11Rik, A530084C06RIK, Ackr4, Adrm1b, Agpat3, Ahr, Akr1c12, Akr1c13, Als2cl, Angptl7, Ankrd23, Anks4b, Ap1s2, Apoa1, Apob, Apobr, Apoc2, Apoc3, Apom, Arhgap23, Arhgap8, Arhgef5, Arrdc3, Atp13a3,
Atp1a3, Atp2b2, Atp6v0a1, AU022751, Bace2, BC025446, Bcam, Bco1, Bmerb1, Bscl2, Bspry, Card19, Cbx5, Ccdc106, Cd28, Cdkn1b, Cemip, Cilp2, Cldn3, Cldn7, Clic6, Cmpk1, Cntn2, Coro1a, CR974586.6,
Creb3l3, Ctsc, Ctsh, Ctsl, Cwc25, Cyp2c68, Cyp2j13, Cyp3a13, Cyria, Derl3, Dio3, Dip2a, Dlg2, Dnah7a, Dok2, Dpp4, Elfn2, Enpp3, Epcam, Epha1, Ephx3, Erbb3, Espn, Eva1a, Fam43a,
Fam89a, Fbxl20, Fgfbp1, Foxj1, Foxq1, Fsip2l, G3bp2, Galk1, Gas6, Gata4, Gfra1, Glul, Gm10053, Gm3052, Gm3099, Gm3636, Gm38393, Gm43540, Gm5398, Gng3, Gpr157, Grb7, Grin2a, Gse1, Gstt3,
H2-Q2, H2-T11-ps, Habp2, Hnf1b, Hnf4a, Il22ra1, Irf6, Itga9, Itgb6, Jade2, Jag2, Jund, Kcnh5, Kdelr3, Kif12, Klb, Klhl36, Kpnb1, L1cam, Lad1, Lag3, Lama3, Lamc2, Lasp1, Lect2,
Lgals2, Lgmn, Lpgat1, Ly6e, Lypd6, Mal2, Malrd1, Mapk13, Mapk8ip2, Marveld3, Med1, Meioc, Mien1, Mme, Mov10l1, Mrpl10, Mtmr11, Mttp, Myo18a, Myo1d, Myo6, Myo7a, Nherf1, Niban2, Nkx2-2,
Nlrp4c, Npepps, Npl, Nrg2, Nxf3, Padi3, Pcgf2, Pdzd4, Pepf, Phc1, Phox2b, Pip4k2b, Pla2g12b, Plaur, Plekha2, Plk5, Pmepa1, Polg, Pou6f1, Ppp2r2c, Prkx, Prph, Prss8, Psmb10, Psmb3,
Rab25, Rarres2, Rasd2, Rbm47, Resf1, Retreg1, Rhox5, Zfp36, RP24-351P7.8, RP24-77E13.4, Rpl19-ps12, Rras, Selenop, Serpinb6a, Serpini1, Sfmbt2, Sfn, Sfrp5, Sh2d3c, Sipa1, Slc10a5, Slc16a1, Slc27a2, Slc2a2, Slc37a2,
Slc43a2, Slc5a5, Slc7a7, Soat2, Socs7, Sord, Sox7, Spp2, Spta1, Srgn, Steap2, Stx3, Sult1b1, Sult1d1, Sycp2, Taf7l, Tagln2, Tcf23, Tex13b, Tfec, Them6, Timd2, Tinagl1, Tmem38a, Tmem63a,
Tpcn1, Trim12c, Trim54, Trim67, Trpc5os, Ttr, Tubb3, Tyro3, Uchl1, Ugt2b34, Usp26, Usp9y, Vsig10, Vstm2l, Vwa1, Xlr3a, Xlr3b, Xlr3c, Xlr4a, Xlr4b, Xlr4c, Xlr5a, Xlr5b, Zfp36l2, Zic5

Down-regulated or lower (250):
0610030E20Rik, 1700028J19Rik, 2610005L07Rik, 2810021J22Rik, 9430015G10Rik, Aagab, Aarsd1, AC149090.1, AC152063.15, Adam22, Add3, Ago1, Ankhd1, Anp32a, Ap1m1, Ap3m2, Apba1, Arhgap39, Arl4a, Armc9, Dok1, Axin2, B3galnt2, Baz1b, Baz2b,
Bbs12, Bmi1, Brinp3, Btn2a2, Bzw2, CAAA01147332.1, Catip, Ccdc171, Ccdc57, Cdca7, Cdk4, Cdk7, Celsr1, Cfap119, Cfap36, Cfap77, Chaf1a, Clip4, Commd1, Cops4, Coq8b, Crabp1, Ctnnd2, Dcaf17, Dcaf7,
Dcdc2c, Ddx17, Ddx39b, Dis3, Dis3l2, Dmrt2, Dpp10, Drosha, Dtl, Elmod2, Epha4, Ermard, Ezh2, Fam133b, Fam193a, Fbln1, Fgf10, Fhod3, Fryl, Fsd1l, Rufy3, Fzd10, Glb1l, Gli2, Glis3,
Gm10290, Gm10557, Gm11407, Gm11953, Gm11992, Gm12258, Gm12696, Gm13135, Gm13167, Gm13233, Gm13240, Gm13815, Gm14098, Gm14681, Gm15484, Gm17669, Gm20547, Gm21811, Gm28437, Gm37988, Gm4735, Gm5292, Gm6758, Gm6863, Gna14,
Gng7, Gnptg, Gpn1, Gps2, Grb2, Gzmm, H2ax, Hhat, Hs3st3b1, Ift140, Ift172, Ift52, Ift56, Inip, Ints10, Ints7, Irx2, Ism2, Jag1, Josd1-ps, Kansl1, Kif24, Kpna2-ps, Lonrf2, Lrig1,
Luc7l3, Macroh2a1, Map2k6, Marchf9, Mcm7, Mcmbp, Mical1, Mllt10, Atr, Mrpl58, Mss51, Mtr, Nbn, Ncbp2, Nelfcd, Neo1, Neu3, Nrp2, Ntn1, Ntrk3, Parn, Patz1, Pax8, Pcca, Pcdhgb5,
Pcdhgb8, Phactr2, Phlda2, Plagl1, Plcb4, Plpp3, Pnn, Pnp2, Pnpla3, Pomt2, Pou4f1, Ppm1f, Prim2, Prr11, Psip1, Psmc3ip, Ptger1, Pus7, Rbak, Rbm10, Rbm3-ps, Rerg, Rftn2, Rfx7, Rmp64,
Rnf8, Rnft2, Robo1, RP23-145I16.3, RP23-328F3.4, Rpl10-ps1, Rpl27-ps3, Rpl36a-ps1, Rps26-ps1, Rragb, Rreb1, Rtkn2, Rwdd2b, S1pr1, S2bpcox16, Safb, Sall3, Satb2, Scaf8, Scn8a, Sec31b, Septin9, Sf3a1, Sfrp1, Sp5,
Slc25a23, Slit2, Smg7, Snx11, Sphk2, Supt16, Susd1, Syne2, Tasp1, Tcf4, Tctn3, Tepsin, Tfap2a, Thoc6, Tiam1, Tln2, Tmem179, Tnrc18, Topbp1, Trim37, Tsga10, Ulk4, Usp49, Vcan, Vim,
Wdhd1, Wnt5b, Xrcc1, Ythdf2, Zbtb22, Zdhhc21, Zfc3h1, Zfp12, Zfp13, Zfp3, Zfp329, Zfp397, Zfp398, Zfp61, Zfp658, Zfp760, Zfp786, Zfp968, Zfta, Zgrf1, Zhx1, Zic3, Zmym3, Zmym4, Znrf3

Gene list: Hdgf2 Methyl-Binding Assist Nucleosomes GSE117155 1
Study: GSE117155
